# Clomipramine-115 mg/kg in Water-Rat-Heart-1d

Organism: Rattus norvegicus
Source: Enrichr library DrugMatrix
Set type: genes differentially expressed in rat or human cells and tissues after a compound
Resource: https://ntp.niehs.nih.gov/drugmatrix/

Up-regulated or higher (260):
Cpd, Med1, Hspa8, Palm2akap2, Mag, Trappc5, Rnf166, Msi2, Serpini2, Ttn, Adamts1, Galnt2, Pcmtd2, Cisd2, Clic2, Add3, Arhgef12, Mef2a, Lman1, Zbtb7a, Kcnt1, Ppp3ca, Myadml2, Pum1, Sertad2,
Prkar2a, Cxxc5, Vegfa, Slc25a30, Pdlim5, Dlat, Cryab, Irf2bpl, Desi2, Ddx24, Chd7, Popdc2, Zeb1, Spop, Mypn, LOC690109, Pabir1, Ybx3, Mrps5, Erg, Msl2, Ccng1, Utrn, Bach1, Ppp1r18,
Cavin1, Rasa1, Nf1, Wdr37, Sorbs2, Sars1, Gldc, Slc7a9, Utp3, Ednrb, Abra, Cul3, Wipf1, Txnip, Tnf, Fitm2, Snw1, Maf, Ccdc86, Bpgm, Rai14, Cldnd1, Rabl6, Ppp2r5c, Mrpl43,
Pdk4, Slc25a4, Atp2b1, Isg20l1, Jade1, Zdhhc20, Rtn4, Tsc22d4, Mylk3, Gapvd1, Cox5a, Cblb, Pdpk1, Camk2g, S100b, Xirp1, Ppargc1a, Adora3, Tacr1, Daam1, Tor1aip1, Myo9b, Rcor1, Mtdh, Cd36,
Vezf1, Cdh13, Rgs5, Ccnd2, Clcn1, Prkaa2, Capn15, Zcchc7, Ahdc1, Faap24, Thada, Alas2, Mmp2, Gadd45a, Kmt2b, Dst, Mrpl18, Eps8, Bmpr2, Il6st, Sdhd, Scn4a, Cul5, Plpp3, Papola,
Glul, Ddx6, Tnrc6a, Ndufb11, Dnajb9, Pcmtd1, Abi1, Itm2c, Ehd4, Ybx1, Hand1, Kcnk3, Homer2, Inhbe, Abcc1, Nfib, Pde4b, Top1, Rab8b, Nt5e, Tsn, Secisbp2l, Ints13, Wbp1l, Fyttd1,
Nlgn2, Lmod2, Hmga2, Anp32a, Btg2, Cdc50a, Mxd4, Scn7a, Tcf4, Psma6, Dusp7, Sgcb, Mrpl45, Loxl2, Cnot8, Pecr, Ikzf5, Mpp1, Oxr1, Ppp4r3a, Gpatch8, Glod5, Gda, Icam1, Slc4a4,
Atf3, Tsc22d2, Casq2, Zfp36l1, Nptxr, Foxa3, Vps51, Copz1, Paics, Qki, Mgat3, Mtmr9, Stat3, Abtb2, Kmt2e, Smad5, Gnao1, Dlgap4, Ldb3, Magt1, Gpr21, Dyrk2, Baat, Lmo4, Adipor2,
Ak3, Prph, Klf6, Ghdc, Sert1, Npm1, Usp2, Tmed7, Socs2, Phlda1, Abcc4, Map3k12, Hspa5, Dapk1, Hrg, Atp6v1c1, Cd47, Lamp2, Aoc3, Csde1, Chst10, Araf, Igfbp5, Acsl1, Stt3b,
Chd4, Tob2, Cpne3, Dcn, Camk2n1, Banf1, Bmpr1a, Psmd4, Rpp14, Txlnb, Hip1, Penk, Srrm2, Lrp6, Klf7, Cacna2d1, Gatad2a, Ccnt2, Ube2g1, Kmt5a, Ube2b, Klf4, Psma4, P4ha1, Rab12,
Eif3a, Klf9, Trio, Efr3a, Inpp4b, Son, Pts, Dusp2, Acadl, Yme1l1

Down-regulated or lower (340):
Abca1, Acaa2, Acadm, Acads, Acadvl, Acta1, Acta2, Actn2, Adamtsl4, Agl, Akr1a1, Akr1b1, Akt1, Akt2, Anapc5, Anxa5, Apoo, Arhgap21, Arid2, Atp1b1, Atp5f1a, Atp5f1c, Atp5f1d, Atp5mc1, Atp5mc2,
Atp5mf, Atp5pb, Atp5po, Bckdk, Bola3, Bri3, Bsg, Btbd1, Btf3, C18h18orf32, C1qbp, C20h6orf136, Ca14, Calm2, Calm3, Card19, Cav1, Cavin3, Ccdc47, Cd74, Cdc42, Chchd3, Cidea, Cisd1, Ckm,
Clu, Coa5, Col4a1, Col6a1, Col6a3, Copa, Copb2, Cops9, Coq10a, Cox6a2, Cox7a2l, Cox7b, Cox8b, Cpt1b, Cpt2, Crat, Cs, Cstb, Ctbp1, Cuta, Cycs, Decr1, Dennd2b, Dennd5a, Dhrs11,
Dhrs7c, Dlc1, Dnpep, Dpagt1, Dpp7, Dram2, Dsp, Dusp3, Eci3, Eef1b2, Eef2, Ehd2, Eln, Emc2, Fabp4, Fam120a, Fam89b, Fblim1, Fbxw5, Fh, Fhl1, Fhl2, Fmc1, Fth1, Fundc1,
G0s2, Gja1, Gnat3, Gnb1, Gpx3, Grpel1, Gspt1, Guk1, Gypc, Habp4, Hacd1, Hadh, Hadhb, Hcfc1r1, Hfe, Hhatl, Higd2a, Hk1, Hmgn1, Hopx, Hprt1, Hrc, Hsbp1, Hspb6, Hspb7,
Hspb8, Hspe1, Ibsp, Idh3g, Immt, Iqsec2, Itga7, Itgb1bp2, Ivd, Jup, Kansl2, Kgd4, Kiaa1191, Lamtor1, Ldha, Ldhal1, Ldhb, Lix1l, LOC100910973, LOC312678, LOC685548, Lsm5, Ltbp4, Luc7l2, Macrod1,
Maf1, Marchf6, Mavs, Mcrip2, Mdh1, Mdh2, Micos10, Miga2, Mims1, Mknk1, Mlip, Mlycd, Mmp15, Mpc1, Mrfap1, Mrpl11, Mrpl17, Mrpl28, Mrpl42, Mrps12, Mrps14, Mrps23, Mrps24, Mrps35, Mrps7,
Mrps9, Msrb1, Myadm, Mybpc3, Myh9, Myl3, Nap1l4, Ndfip1, Ndufa10l1, Ndufa3, Ndufa5, Ndufaf8, Ndufb10, Ndufb5, Ndufb7, Ndufb8, Ndufs2, Ndufv2, Nek7, Nisch, Nme2, Nnt, Ntmt1, Nudt3, Nudt4,
Ola1, Oxa1l, Pacc1, Pacsin2, Pcsk6, Pde4dip, Pdk1, Pdlim1, Perp, Pgam1, Pgk1, Phb2, Phldb1, Phpt1, Pitpnb, Pkdcc, Pkig, Pla2g5, Plec, Pln, Plpp7, Pnpla2, Pnpt1, Pole4, Popdc1,
Ppa1, Ppif, Ppp1cb, Ppp1r14c, Ppp2r1b, Prdx1, Prdx2, Prps1, Psmb3, Psmb7, Psmc4, Psme1, Ptgr2, Ptp4a3, Ptpa, Ptpn11, Pum2, Rab11a, Rab11b, Rack1, Raly, Rangrf, Rbbp7, Rbis, Rbm39,
RGD1561181, Rhot1, Rnf10, Rnf7, Rpl10, Rpl10a, Rpl12, Rpl23, Rpl29, Rpl32, Rpl39, Rpl6, Rps10, Rps15, Rps17, Rps19, Rps3a, Rps6, Rpsa, Rrad, RT1-Da, Rtl8a, Samm50, Schip1, Scp2,
Sdf4, Sdhb, Selenof, Selenop, Septin2, Serf2, Shank3, Slain2, Slc12a7, Slc16a1, Slc25a3, Slc35f5, Slc38a2, Slc4a3, Smim7, Smpd1, Smyd2, Snx3, Sparc, Spink8, Sptbn1, Stmn1, Sugp2, Tagln2, Tfrc,
Tgm2, Timm10, Tle5, Tln1, Tmed2, Tmem126a, Tmem134, Tmem14c, Tmem38a, Tmem65, Tnfsf12, Tnni3, Tnni3k, Tns1, Tomm22, Tpm1, Tpm4, Tpt1, Trim72, Tsc22d1, Tsen15, Tspan3, Tuba1b, Tubb4b, Ucp2,
Ugp2, Uncx, Uqcrc2, Uqcrh, Urod, Vdac2, Vdac3, Vegfb, Vim, Wdr1, Wdr13, Wdr83os, Wsb2, Ywhah, Zfand6
